# Rig-I Minimal Potent Ligand GSE106229 3

Organism: Mus musculus
Source: Enrichr library RNAseq Automatic GEO Signatures Mouse
Set type: genes differentially expressed between conditions of a GEO RNA-seq study

Up-regulated or higher (250):
6030468B19Rik, Abcg4, Acsl6, Adamdec1, Add2, Agfg2, Aknad1, Alad, Alox15, Ank1, Ankle1, Ankrd9, Aplf, Apol11b, Aqp1, Arhgef39, Dok1, Asf1b, Asns, Atp1b2, Atp7b, Rad54l, Aunip, Aurka, Aurkb,
Bag2, Bard1, BC030867, Bcl2l1, Bex4, Birc5, Blvrb, Bub1, C1qtnf12, Ca1, Ca2, Camp, Casp3, Ccna2, Ccnb1, Ccnb2, Ccnf, Ccr3, Cdc20, Cdc25b, Cdc25c, Cdc45, Cdc6, Cdca3, Cdca5,
Cdca8, Cdk1, Cdkn2c, Cdt1, Cebpa, Ces2g, Chaf1b, Chrna6, Chtf18, Cited4, Ckap2, Ckap2l, Clec4g, Cln6, Col1a1, Cpox, Crisp3, Ctsd, Ctse, Cyp21a1, Cyp3a63-ps, Dhcr24, Dhfr, Dhrs11, Dmtn,
Dnaja4, Dnajb2, Dnph1, Dtl, Dtx1, Dut, Dyrk3, E2f1, E2f2, E2f4, E2f8, Ear1, Ear6, Eme1, Epdr1, Epor, Epx, Esco2, Fam110c, Fam117a, Fbxo2, Fcer1a, Fen1, Fgfrl1, Fignl1,
Fxyd6, Fzr1, Gata1, Gdf3, Gfi1b, Gins2, GM15662, Gm15914, Gmnn, Gtse1, H2ax, Hmbs, Hmgb2, Hmgb3, Hpn, Hs3st2, Htra3, Iba57, Ifrd2, Igha, Ighg3, Ighv1-74, Ighv2-2, Ighv8-12, Igkv12-98,
Igkv15-103, Igkv2-112, Igkv3-5, Igkv3-7, Igkv8-30, Igsf8, Incenp, Isg20, Josd2, Kcnn4, Kif18b, Kif20a, Kif22, Kif2c, Kif4, Klf1, Kpna2, Lars2, Lig1, Lrwd1, Lyz1, Mad2l1, Mcm10, Mcm2, Mcm3,
Mcm4, Mcm5, Mcm6, Mcm7, Melk, Minpp1, Mns1, Mthfd1, Mybl2, Nags, Ncapd2, Ncapg, Ncaph, Nefh, Nuf2, Nusap1, Orc1, Pabpc4, Pask, Pbk, Pcbp4, Pcna, Pfkm, Pgap6, Pgp,
Phlda2, Phyhip, Pianp, Pklr, Pld3, Plk1, Rpa2, Ppp1r15a, Ppt2, Prc1, Prdx2, Prg2, Prss50, Pycr2, Rad51ap1, Rbm38, Rec8, Recql4, Reep6, Retnlg, Rfx2, Rnf26, Rrm1, Rrm2, S100a8,
S100a9, Sack1d, Samd14, Sdsl, Sec14l2, Selenbp1, Sf3a2, Sgo1, Sh3tc2, Ska1, Slc25a21, Slc25a38, Slc2a8, Slc38a5, Snrnp25, Spc24, Spc25, Sphk1, Spire2, Spon2, Sppl2b, Ssbp3, Ssx2ip, Stard10, Steap3,
Stmn1, Syngr1, Tacc3, Tango2, Tcf19, Tent5c, Tfr2, Tlcd4, Tlnrd1, Tnfaip2, Tnfrsf17, Tpx2, Trip13, Ttk, Ttll12, Tuba1b, Tuba1c, Tuba4a, Tubb4b, Ubd, Ube2c, Ube2s, Uhrf1, Rad51, Zfpm1

Down-regulated or lower (250):
Heyl, Gm15452, Angpt2, Serpine1, Col6a3, Med1, Atp8b1, Dpp4, Ciart, Pls3, Slfn8, Ehd2, Abcc9, Ifit3b, Zfp318, Zfp280c, Zfp993, Gm45234, Ackr5, Zfp382, Gabrq, Aak1, Tlx1, Deptor, Eps8,
Zcchc14, Luzp1, Frem2, Arhgef18, Sike1, Gm6483, Tagln, Fkbp5, Ino80, Rin1, Prrx1, Per3, Pcsk6, Srgap1, Wnt5a, Greb1, Magi3, Gm2962, Fbln2, Ankrd17, Cemip, Nptx1, Star, Enc1, Tead4,
Stc1, Dennd5b, Irag1, Adcy4, Col7a1, Kcnd3, St8sia6, Bltp1, Adam12, Vangl2, Adamts1, Ubn2, Hhipl1, Mdn1, F13a1, Rapgef6, Tbx3, Angptl2, Nos3, Chd6, Camk2n1, Mex3a, Vdr, Neto2, Ccnyl1,
Fhod3, Arl5b, Ifit1, Celsr2, Akap9, Foxn3, Frem1, St8sia1, 9930111J21Rik1, Tshz3, Sox13, Map3k6, Pcdhb17, Msrb3, Bach2, Cadm4, Xylt1, Gm5431, Adamts9, C1qtnf1, Gm5421, Dpysl3, Golm2, Zfp462, Hlf,
Tanc1, Gp6, Atf7, Zfp783, Adarb1, Cdk6, Ms4a6c, Tcim, Fgfr1, Zfp711, Ccdc9b, Pcdh17, AI607873, Col12a1, Lpp, Ifi203, GM10800, 1700109H08Rik, Itgb3, Hspb1, Il7r, Tspan2, Akap12, Bcl6b, Clec2i,
Sfmbt2, BC094916, Alpk1, Plcb4, Dmd, Cecr2, Gria3, Ppfia2, Lama1, Dysf, Parp14, Ifit3, Adamtsl5, Gm17709, Loxl4, Gm6781, Emp1, Gm2541, Cyp1b1, Pard3b, Wdr31, Scn5a, Dtx3l, Csf1, Clca3a1,
Adamtsl2, Msi2, Tet3, Tnxb, AF366264, Plk2, Osmr, Cemip2, Timp3, Slc7a2, Tef, Chst15, Fyco1, Gm15899, Myadm, Hif3a, Zfyve26, Dlg5, Camk4, Mx2, Ifi206, Il12a, Arhgef37, Frzb, Ms4a4a,
Arhgap31, Gpr63, Fam167a, Med13, Id1, Tinagl1, F2r, P2ry2, Lamc2, Sparc, Myo1b, Ugt1a6b, Ccr2, Elapor2, Cgnl1, Zyg11b, Pogk, Loxl2, Kmt2a, Ank3, Igf2bp3, Unc80, Phldb1, Eml1, Ccn3,
Ifi204, Gask1b, Kmo, Cdk5rap1, Rab15, Ighv14-1, Tmod2, Sema3g, Prrg3, Nfat5, Pde5a, Bmper, Gm13241, Vcan, Adgrf5, Brwd3, Ston2, Irag2, Niban3, Zfp518b, Mcam, Prkca, Usp28, Oasl2, Cdr2l,
Thbs1, Bptf, Nid1, Flnb, Bltp3b, Slf2, Kalrn, Sox4, Klhl29, Utrn, Dmxl1, Zfp397, Heatr6, Rag1, Vasn, Plxna4, Map1b, Mx1, Cd93, Per2, Ccl2, Cald1, GM20425, Ifit2, Nes

Study: GSE106229
